Gene list: BRD-K00615600_Unable to generate chemical name O-4537-1_VCAP_6.0_h_10.0_um
Species: Homo sapiens
Database: Harmonizome dataset LINCS L1000 CMAP Signatures of Differentially Expressed Genes for Small Molecules
Set type: small molecule perturbation
Association: gene-small molecule associations by differential expression of gene following small molecule perturbation
Measurement: gene expression by L1000 assay

Increased expression (32):
1060P11.3, ASCL1, ASS1, BEX4, CHAC1, COL6A1, CORO1A, CPE, DDC, DNMT3A, EFEMP1, FJX1, FST, FXYD6, G0S2, HLA-DQA1, HLA-DQB1, KRT23, MMP10, MUC16, PLAU, PRR7, RBP1, RGS5, RNASE1,
RRS1, SLCO4A1, SMAD1, SNX7, SOX11, SPARCL1, THY1

Decreased expression (64):
ADAM10 ADCY1 AHR AKR1C1 AKR1C2 AKR1C3 ALDH1A1 ANPEP ARL6IP1 ATP1B1 BASP1 C1orf115 CBR3 CLDN18 CST3 CSTA DNAJB2 DUSP10 ECI2 FOXO4 FXYD3 GALNT10 GATA2 GLRX GTPBP8
HES1 HOXC6 IGFBP6 KRT14 KRT18 LDLRAP1 LIMS1 MAGED1 MEGF9 MYO6 NNMT NPY NQO1 NRIP1 NRN1 OSBPL8 PCLAF PCTP PIR PRDX1 PSD3 PSMB8 SEMA3C SERPINA3 SLC26A2
SLC44A4 SPDEF STOM TENT5C TIMP1 TM9SF3 TMEM255A TMEM87A TNFSF10 TOB1 TOP2A TPM1 WDTC1 ZMYND8
